Organism: Mus musculus
Source: Enrichr library Gene Perturbations from GEO
Set type: genes differentially expressed after knockdown, knockout, mutation or overexpression of the named gene
Resource: http://www.ncbi.nlm.nih.gov/geo/

Up-regulated or higher (307):
Ank, Uqcrh, Hsd17b10, GM19558, Ciao2a, Col6a1, Rcn3, Col6a2, Eif3f, Esyt2, Mgp, Pdgfrb, Ndufv3, Clmp, Aspn, Prrx2, Sec24d, Gm10335, Eif3i, GM19420, Fam114a1, Selenoh, Emp3, Myl6, Rpl10,
Sfr1, Tsc22d1, Hmgn1, Cks2, Rps8, Lpl, Nfix, Pigp, Rpl37a, Anxa5, Oaf, Mob4, Snrpe, Pmp22, Col4a2, Ptn, Ltbp2, Cox7a2, Sec61g, Calm2, Sp3, Eid1, Arsa, Col1a2, Rdx,
P4hb, Cox6c, Rps18-ps6, Svep1, Dap, Atp5me, Rps15, Fnta, Rps27rt, Stag2, Cox4i1, Anapc5, Postn, Cpe, Kpna2, Dpysl2, Gsn, Septin2, Fkbp9, Rps11, Col4a1, Colec12, Acadm, Rpl21, Rpl36a,
Dek, Stmn1, Rpn1, Ddb1, Man2a1, Mdh2, Impdh2, Septin9, Prkar2b, Cd9, Fkbp3, Rere, Ap3s1, Ppic, Fndc3b, Birc5, Gm10923, Tcf7l1, Fat1, Spcs2, Pxdn, Ech1, Mxra8, Fgf7, H1f0,
Gas6, Maged2, Ccdc80, Aimp1, Pdcd4, Hcfc1r1, LOC100503721, Serpinf1, Pros1, Arl3, H2az1, LOC100504949, Pdgfra, Fstl1, Spcs3, Sertad4, Nono, Myl12b, Marcks, Oaz1, Hnrnpu, Phkb, Pcolce, Ywhaq, Hsp90b1,
Socs5, Tmsb10, Mrps6, Hadh, Tspan6, Bhlhb9, Matn2, Txndc5, Sh3bgrl3, Srp14, Paics, Gnai2, Rpl34, Rpl24, Snrpg, Gpc4, Fkbp10, Sec23a, Col16a1, P3h4, Fam217b, Akr1b8, Selenop, Ndufa13, Capza1,
Rps28, Ccna2, S100a4, Aqp1, Hnrnpa3, Gas1, Itm2c, Plp2, Eef1b2, Sparcl1, Idh1, H3f5, Cdh11, Rhox5, Dlk1, Cav1, Osr1, Cfap36, Cdh2, Snhg8, Dynlt1a, Pbk, Myh10, Anp32b, Eef2,
Slc5a3, Crlf1, Vkorc1, Gdi2, Mki67, Spp1, Crtap, Sned1, LOC100044627, Romo1, Kdelr1, Il2, Mapk3, Sh3pxd2a, Mmp2, Vim, Erp29, Ndufb11, Ufsp2, Col4a5, Sdhaf4, Fam120a, Rpl3, Calu, Gm5526,
Cbx3, Tsen34, Eva1b, Hmgb1, Tspan3, Aga, Mfge8, Bgn, Galnt18, Nup107, Nedd4, Cd248, Atp5f1a, Sparc, Snrnp27, Il11ra3, Prdx2, Snx17, Pdia4, Glud1, Gstm2, Eif4b, Srsf9, Lox, 1810009A15Rik,
Rps16-ps2, Sh3bgrl, Col1a1, Atp5po, Nrep, Commd3, Rnase4, Sesn3, Atp5mf, Slc35e3, Psap, Mtch1, Fn1, Ssr3, Tfdp1, Abcg2, S100a6, Dynlrb1, Gng10, Fabp4, BC094435, Lxn, Cdk1, Pla2g7, Lamb1, Crlf2,
Egr1, Atp5pf, Vdac1, Asnsd1, H1f2, Srp72, Thy1, Slc25a4, H2ac23, GM3601, Col3a1, Fbln2, Cyp26b1, Scd2, Calr, Cyp2c55, Gm2710, Mamdc2, Oat, Atp5pd, Maged1, Glg1, Fabp5, Agrn, Rps3a1,
Col5a2, Rpl11, Rpl14, Ifi27l2a, Hmgn2-ps1, Rbm3, Ccnd1, Dnajc10, Tubb5, Gstm5, Tpst1, Cd81, Anp32a, Rpl35a, Prkaca, Ogn, Pebp1, Rpa1, Thbs2, Cox6b1, Clca1, Pkd2, Mgat4b, Kdm1a, Mylip,
Ahcy, Gm10268, Ube2c, Cox7a2l, Col6a3, Atp1b1

Down-regulated or lower (293):
Cxcl5, Emc6, Snhg1, Hspe1, Rps27l, Malat1, Ptgs2, Thbs1, Coro1b, Chac1, Psma4, Nfkbia, Timm17a, Ifi47, Mx1, Gm9706, Gadd45a, Herc6, Eif5a, Rras2, Dusp1, Gm3150, Atp6v0e, Loxl3, Gm20559,
Emc4, Ghitm, Gnl3, Lrrc59, Oas1a, 1110038B12Rik, Pnp, Cdk4, Cdkn1a, Zfas1, Cdc34, Dstn, Ccl7, Gm13363, Tmem140, Daxx, Psma5, H2-T22, Cct2, Psma7, Pno1, Gng5, Sqstm1, Chaserr, Cbr3,
Apod, Isg20, Nmi, Prdx1, Ccdc86, Snrpb2, Isg15, Gbp7, Plin2, Atf3, Bst2, Ifi204, Ybx3, Xaf1, Lgals9, Ccn1, Cyb5r1, Cdkn2b, Akr1b1, Gm7592, Ifrd1, Apobec1, Zbp1, Rpl19, Ajuba,
Nip7, Myc, Setdb2, Pgd, Cycs, Tmsb4x, Serpinh1, Eif4ebp1, Nop58, Irf7, Amotl2, Klf6, Cited2, Ctps1, Cmpk2, Cxcl1, Golga7, Nars1, Ly6e, Plk2, H2-L, Ubc, Usp18, Dtx3l, 2410006H16Rik,
Hk2, Wsb1, Mrpl32, Usp17la, Neat1, Gm9790, Atf4, Snrpb, Mx2, Myd88, AI607873, Coxfa4, Hmox1, Ifit1, Cebpb, Gbp10, Litaf, Ddx39a, Degs1, Sat1, Mlkl, Eif4a1, Mndal, Lamp1, Il6,
Tnfrsf12a, Slc7a5, Psma2, Slfn8, Prl2c3, Gyg1, Actg1, Cyb5a, Tor1aip1, Maoa, Grn, Snx2, Dnaja1, Anxa3, Rnaset2a, Gsto1, Pgk1, Cd274, Ptx3, Aup1, Cxcl11, Rsad2, Tmem126a, Thbd, Rap1b,
Timm23, Fbl, Hspa5, Nhp2, Cstb, Ccn4, Serpinb9b, Clic4, H2-Q6, Txn1, Gm16374, Psmb2, Atrip, Gbp6, Psme2, Znhit6, M6pr, H2-K1, Psmb8, Cxcl10, Oser1, Plaat3, Serpinb9, Irgm1, Casp4,
Saraf, Hint1, Blvrb, Ifi202b, Atp6v1f, Ifit2, Naa20, Lgals8, Got1, Gadd45b, Nfe2l1, Timm10, Isca2, Cnbp, Rela, Syngr2, Mdm2, Smim15, Ccm2, Oas1b, Psmb10, Tbrg1, Eif6, Rpia, Asns,
Gpx4, Hspd1, Cldn12, Resf1, Klf4, Ifih1, Ly6c1, Ifnb1, Npc2, Xdh, Tgif1, Ccl2, Pfn1, Ifitm3, H2-M3, Gng12, Ccl5, Nop56, Slc3a2, Irgm2, Junb, Ly6a, Atp6v0c, Usb1, Psmb9,
Zranb2, Tspo, Serpine1, Jagn1, Psme1, Plscr2, F2r, Ftl2-ps, Igtp, Nupr1, Ms4a4d, Cox17, Cnn2, Lgals3, Pnp2, Rab5a, Esd, Bex3, Akirin1, H2-D1, Id3, Filip1l, C1qbp, Gadd45g, Mpeg1,
Psmb3, Ifi211, Ccl8, Pcbp1, Psmd14, Ccnd2, Ghr, Ifit3, Tgtp1, Irf1, Parp14, Gsta4, Erh, Slfn2, Ifit1bl1, Mrpl22, B4galt1, Ftl1, Cct3, Ifna4, Psph, Eif2s2, Gbp2, Ran, Tapbp,
Cacybp, Tlr3, Cndp2, Phf11d, Ccn5, Iigp1, Yrdc, Naf1, Ier3, Melk, Mrps18a, Srm, Prr13, Rhoc, Cox18, Glrx5, Ifi35, Dok1

Set: Kdm1a KD mouse GSE25423 sample 394
Study: GSE25423
